Set: BRD-A79768653_sirolimus_HS578T_24_h_3.33_um
Species: Homo sapiens
Database: Harmonizome dataset LINCS L1000 CMAP Signatures of Differentially Expressed Genes for Small Molecules
Set type: small molecule perturbation
Association: gene-small molecule associations by differential expression of gene following small molecule perturbation
Measurement: gene expression by L1000 assay

Increased expression (64):
- 1060P11.3
- ADA (adenosine deaminase)
- ALCAM (activated leukocyte cell adhesion molecule)
- AMOTL2 (angiomotin like 2)
- AREG (amphiregulin)
- ARID5B (AT-rich interaction domain 5B)
- ASS1 (argininosuccinate synthase 1)
- BCL11A (BCL11 transcription factor A)
- BEX3 (brain expressed X-linked 3)
- BEX4 (brain expressed X-linked 4)
- BIRC3 (baculoviral IAP repeat containing 3)
- C1orf115 (chromosome 1 open reading frame 115)
- CALCRL (calcitonin receptor like receptor)
- CCN2 (cellular communication network factor 2)
- CCR7 (C-C motif chemokine receptor 7)
- CD55 (CD55 molecule (Cromer blood group))
- CDH3 (cadherin 3)
- CFTR (CF transmembrane conductance regulator)
- COL11A1 (collagen type XI alpha 1 chain)
- COX7A1 (cytochrome c oxidase subunit 7A1)
- CSGALNACT1 (chondroitin sulfate N-acetylgalactosaminyltransferase 1)
- CTSH (cathepsin H)
- EDN1 (endothelin 1)
- EFEMP1 (EGF-like fibulin extracellular matrix protein 1)
- EFNB2 (ephrin B2)
- FGFR2 (fibroblast growth factor receptor 2)
- FN1 (fibronectin 1)
- FOXO1 (forkhead box O1)
- GPC4 (glypican 4)
- HLA-E (major histocompatibility complex, class I, E)
- HTATIP2 (HIV-1 Tat interactive protein 2)
- INSR (insulin receptor)
- IRS2 (insulin receptor substrate 2)
- ITGAV (integrin subunit alpha V)
- JAG1 (jagged canonical Notch ligand 1)
- LBH (LBH regulator of Wnt signaling pathway)
- LCN2 (lipocalin 2)
- MIR22HG (MIR22 host gene)
- MME (membrane metalloendopeptidase)
- MYB (MYB proto-oncogene, transcription factor)
- NNMT (nicotinamide N-methyltransferase)
- NPY (neuropeptide Y)
- NTS (neurotensin)
- P4HTM (prolyl 4-hydroxylase, transmembrane)
- PBXIP1 (PBX homeobox interacting protein 1)
- PLA1A (phospholipase A1 member A)
- POLD4 (DNA polymerase delta 4, accessory subunit)
- PROM1 (prominin 1)
- RAB13 (RAB13, member RAS oncogene family)
- RAPGEF5 (Rap guanine nucleotide exchange factor 5)
- RCN1 (reticulocalbin 1)
- S100A8 (S100 calcium binding protein A8)
- SELL (selectin L)
- SERPINB9 (serpin family B member 9)
- SERPINE1 (serpin family E member 1)
- SLC1A1 (solute carrier family 1 member 1)
- SLC26A2 (solute carrier family 26 member 2)
- SOX4 (SRY-box transcription factor 4)
- SULF1 (sulfatase 1)
- TFPI (tissue factor pathway inhibitor)
- THBS1 (thrombospondin 1)
- TM7SF2 (transmembrane 7 superfamily member 2)
- VCAN (versican)
- VNN1 (vanin 1)

Decreased expression (59):
NET1, PHLDA1, FAM162A, DHRS2, PFKP, BNIP3, PCSK1, TMT1A, FABP7, FEN1, DNMT1, MCM2, ARL4C, LAP3, AK4, TMEM97, MYBL2, PKIA, S100A10, GINS1, SHCBP1, CDC6, CAST, MCM10, MCM4,
RFC2, VEGFA, DDIT4, FABP5, PCNA, S100A2, HK2, LIG1, GPI, CENPU, ATP6V0E2, CFH, PLOD2, IQGAP2, CDC25A, LAMA3, SPP1, SDC1, PNP, MCM3, GINS2, MELK, MYBL1, GATM, RRM2,
CSE1L, KRT19, SRGN, MUC5B, SOX10, RRM1, DTL, AURKB, POLE2
